BRD-K37584517
Homo sapiens, Harmonizome dataset LINCS L1000 CMAP Chemical Perturbation Consensus Signatures

Set type: small molecule perturbation
Association: gene-small molecule associations by differential expression of gene following small molecule perturbation
Measurement: gene expression by L1000 assay

Increased expression (212):
MGST2, KIF13A, RBM47, SNX13, STX4, PDGFC, EMP2, TLR5, CD86, SFMBT1, PLP2, PTPRF, SOAT1, HLA-DPA1, VEGFA, MUC1, ARNT2, CD55, ADAM8, MAP3K7CL, GGA2, NETO2, FAT1, LIMCH1, MET,
PTPRK, FCGR2A, PBX1, HLA-DMB, GRIA3, CYP4B1, ZNF239, PLS3, RAB25, VDAC1, RANBP17, PEX11A, PHKA1, CEMIP, CRLF2, PDE8B, DERA, FCGBP, TSHR, SCGB1A1, GRIA2, CD163, HLA-DRB6, TPSAB1, DCLK2,
SFTPB, CAMSAP2, CFAP44, ADAM9, KRT8, ZNF750, RAI14, ALOX5, CD320, CPLANE1, CELSR1, DEK, HLA-DMA, C1QB, MAOA, GBE1, KRT32, TRIO, DOCK1, ZCCHC2, RASA2, CLEC7A, ZFP2, OLR1, C1orf116,
LPP, BDNF, NKX2-1, DOCK10, SCEL, DMD, CCDC91, SP110, NAA11, PRKCI, HLA-DRA, DIAPH2, FSTL1, CD1A, FAM66D, UBQLN2, TTC22, GNG12, SUSD4, CEP83, ZBTB24, GNAQ, CD44, IL36R, CASP9,
GPRC5A, ADAT1, CCL7, DIO2, CLEC4E, ZSCAN31, HSBP1, DNAJC2, RGSL1, CREM, MSR1, TRIM14, BMPR1B, FRK, KAT8, IGFBP5, HLCS, RNASE6, RUFY3, CD302, SSPN, ASPH, IPO9, GRAMD1B, LINC00474,
KRTAP2-4, ADAMTS6, GSAP, NXN, ING2, CYP2U1, SPINK5, MRPL40, ASB7, ZNF512B, NOTCH2, FPGT, ANKH, KANK2, ADORA3, PHF10, LMO3, ZHX3, SYNGR2, DDX19A, HEG1, GK3, HEMK2, NAE1, DENND2B,
LRIG1, ADAP2, KRT19, LMO7, CBFB, FOXE1, GRIA1, NOTCH3, STAB1, IL27RA, TFPI2, HOPX, FOXF2, CAND1, BIRC3, U2SURP, RFTN1, CD1B, NOTCH2NLA, ATM, H4C1, SLCO2B1, TMCO6, AGFG2, RPGRIP1L,
LMF1, PPFIBP2, FLVCR2, SNRPF, LPXN, MALL, SORCS3, CSF3R, IKBKE, SFN, ESRP2, SATB1, DPEP2, MKS1, PHKB, UST, MINAR1, KRT4, TRAPPC11, ANOS1, DENND1B, CD209, FARP1, CDK2, BRD7,
ARAP2, MYOF, FCGR2B, FCF1, TREM1, MS4A5, KLRB1, BMPR1A, ATG10, CCR7, SEC63, ANKRD26

Decreased expression (238):
LRPAP1, RPS15, PTH1R, OGDHL, RPS14, RPLP1, NNAT, RPSA, CDO1, HOXA1, PENK, TINAGL1, RPS27, GCK, TUBA1C, CPN2, CBFA2T3, CEACAM21, NDUFV1, PIPOX, BLCAP, GCNT1, AURKC, AOC1, CHPF,
RPS13, SLC17A9, PRKCB, PPP1R16B, ELAC2, P3H1, SLC22A17, AGT, RPS29, KIF21B, GPX7, HS6ST1, NAALAD2, CALHM2, F2RL1, BMP6, ALB, CELP, CORO2B, GLYAT, GIT1, MMP17, TTR, RPL27, MYCN,
SYT1, CNMD, RUVBL1, ATP5F1A, GRK6, CYP4F2, RPLP0, GBA3, TUBB2B, AGAP1, ARG1, ACVR2A, DEFB1, PKD2L1, PIP5K1B, EPN1, GRIK5, ECE2, MMP9, MYBPC3, CAMP, MLXIPL, EVX1, ANAPC5, GNB1,
FNDC4, CDH22, CBLB, UGT2A3, TMEFF1, TRIM58, BHMT2, ART4, LMTK1, CST3, IRF3, DEFA6, ST18, HSD11B1, CYTH4, RFXAP, CHRNB2, GOT1, MATK, NAT8B, TAGLN3, TAC3, ORM1, SLC22A7, AKIRIN1,
AFF2, RAB6B, OSGIN1, KIF17, SOX3, ALOXE3, RUNDC3A, MYO1D, NAP1L3, REM1, NENF, KDM4C, MMP8, C21orf91, RAB3IL1, GIPC2, MUC6, EMILIN1, MAN1A1, KMT2D, ACO2, DDN, ATP1A3, PROM1, ATG9A,
GLDC, ABCB1, RND1, RPS19, SLC25A3, GCA, RIMS3, SLC35C1, ESRRA, SLC28A3, HPD, FKBP1B, VPS51, CALY, PTK2B, GADD45A, SH3GL3, PROC, STK11, PRKCG, CRTAM, ARID3B, HAAO, ASPA, HTATSF1,
CSF3, PNP, CCDC9, HPS1, NFE2, KHK, ABCB9, SMPD1, SAA4, PSTPIP1, GRB7, TLL2, ITIH2, GAREM1, TMCC2, SELE, AOPEP, PTN, WASL, RGS3, RAB40C, CYTH2, GP9, FBXO2, ARHGAP4,
ATP2A3, ATP5F1D, AMBP, CNR1, MADCAM1, SIGLEC6, CHPF2, CEND1, TOM1L2, SIGLEC5, MINDY2, MAPRE2, MCC, SYNE1, TNFAIP6, GDPD2, MMRN1, NOS3, APOC3, A1CF, CDKN1C, FTL, STMN2, RABAC1, HOXA5,
CTDP1, SERPINA5, CRP, STOM, CD200, NHLH1, PRKD2, TUBA4A, BSG, YPEL1, ATP6V0A1, BIN1, APBB1, PLCD1, XPNPEP2, SOX2, PLD3, PARP1, ZNF423, ANPEP, SULT2A1, POU5F1B, LDAH, DHX34, OR10H1,
FGL1, PGLYRP1, HP, HAO2, ALDH8A1, OPA3, TMPRSS6, KIAA0513, KLK5, CALCA, U2AF1, IL6R, ALAS2
